Gene set: Ro 28-1675
Species: Homo sapiens
Database: Harmonizome dataset DeepCoverMOA Drug Mechanisms of Action
Link: https://pubchem.ncbi.nlm.nih.gov/compound/9886086
Set type: drug perturbation
Association: gene-small molecule associations by differential expression of gene following small molecule perturbation
Measurement: protein expression by mass spectrometry

High expression (99):
ZNF251 ABHD2 DHDDS NUS1 MYNN POFUT3 FBXW7 PDE7A LIME1 NR1D2 GATA6 TPRKB EMB APOBEC3G MCL1 PHLDA3 FITM2 TREX1 NR4A1 TYRO3 GAS2L3 SPATA31D1 ZNF532 MYO15A PRELID1
ZNF335 SLC25A21 TCOF1 MACIR RETREG1 HACE1 ANKRD10 WDR90 ZFP37 SLC6A9 MFAP3L DOLK ZNF22 RNF4 ZNF888 KMT5A PTP4A2 ZKSCAN2 NKAP ANKRD36C KIAA0586 KIF2C GPR161 ZNF536 RGS12
CES3 SYTL4 ZNF808 ZC3H3 SLC39A8 GPATCH4 POLH BLM SUPT4H1 C2CD2L CEBPZOS LRFN1 SAYSD1 GTF2IRD1 SHC4 FOXJ2 UBXN2B ERCC6L2 ZNF175 DOK1 FKTN ARMCX5 SF1 SLC39A14 ZNF239
LARGE2 STEAP2 TNNI3 ELK1 PITX2 ITGB8 SLC38A2 CLASP1 PLEKHA4 SGMS1 MTF1 ATG4A LPIN2 HYCC2 BAIAP2 GSTM5 TIMM22 SGK3 DMTN CHRNA5 LRR1 PPP2CA RGN BTG3

Low expression (99):
- MYO3A (myosin IIIA)
- AAMDC (adipogenesis associated Mth938 domain containing)
- FDFT1 (farnesyl-diphosphate farnesyltransferase 1)
- PLIN2 (perilipin 2)
- FXN (frataxin)
- DNAH14 (dynein axonemal heavy chain 14)
- TOMM5 (translocase of outer mitochondrial membrane 5)
- CUX2 (cut like homeobox 2)
- TAF1L (TATA-box binding protein associated factor 1 like)
- C19orf25 (chromosome 19 open reading frame 25)
- SAXO6 (stabilizer of axonemal microtubules 6)
- ZDHHC8 (zDHHC palmitoyltransferase 8)
- COA5 (cytochrome c oxidase assembly factor 5)
- WHR1 (winged helix repair factor 1)
- FAM171B (family with sequence similarity 171 member B)
- EIF4EBP2 (eukaryotic translation initiation factor 4E binding protein 2)
- MXRA7 (matrix remodeling associated 7)
- ADIRF (adipogenesis regulatory factor)
- MSMO1 (methylsterol monooxygenase 1)
- XRCC5 (X-ray repair cross complementing 5)
- UNKL (unk like zinc finger)
- STOML1 (stomatin like 1)
- CHRD (chordin)
- PHETA1 (PH domain containing endocytic trafficking adaptor 1)
- CCDC150 (coiled-coil domain containing 150)
- PML (PML nuclear body scaffold)
- CCDC167 (coiled-coil domain containing 167)
- ATP5PF (ATP synthase peripheral stalk subunit F6)
- ATP6V1F (ATPase H+ transporting V1 subunit F)
- PEX12 (peroxisomal biogenesis factor 12)
- S100A6 (S100 calcium binding protein A6)
- UBE2L6 (ubiquitin conjugating enzyme E2 L6)
- TMEM259 (transmembrane protein 259)
- ABLIM3 (actin binding LIM protein family member 3)
- POMT1 (protein O-mannosyltransferase 1)
- SF3B5 (splicing factor 3b subunit 5)
- TMC6 (transmembrane channel like 6)
- NOL3 (nucleolar protein 3)
- PRMT6 (protein arginine methyltransferase 6)
- UBE2C (ubiquitin conjugating enzyme E2 C)
- FHIT (fragile histidine triad diadenosine triphosphatase)
- B3GAT3 (beta-1,3-glucuronyltransferase 3)
- TIMM9 (translocase of inner mitochondrial membrane 9)
- PPCDC (phosphopantothenoylcysteine decarboxylase)
- SDHAF4 (succinate dehydrogenase complex assembly factor 4)
- TLCD4 (TLC domain containing 4)
- FADS1 (fatty acid desaturase 1)
- ABCA3 (ATP binding cassette subfamily A member 3)
- ANK2 (ankyrin 2)
- ANO8 (anoctamin 8)
- MCRIP2 (MAPK regulated corepressor interacting protein 2)
- ZNF524 (zinc finger protein 524)
- ZNF12 (zinc finger protein 12)
- ENTR1 (endosome associated trafficking regulator 1)
- ARSD (arylsulfatase D)
- RNF126 (ring finger protein 126)
- RNF145 (ring finger protein 145)
- RFXANK (regulatory factor X associated ankyrin containing protein)
- GON7 (GON7 subunit of KEOPS complex)
- S100A14 (S100 calcium binding protein A14)
- TPM4 (tropomyosin 4)
- DMTF1 (cyclin D binding myb like transcription factor 1)
- PCSK9 (proprotein convertase subtilisin/kexin type 9)
- SET (SET nuclear proto-oncogene)
- TMSB10 (thymosin beta 10)
- TAF10 (TATA-box binding protein associated factor 10)
- LDHD (lactate dehydrogenase D)
- IDI1 (isopentenyl-diphosphate delta isomerase 1)
- ALDH1A1 (aldehyde dehydrogenase 1 family member A1)
- MED10 (mediator complex subunit 10)
- TPM2 (tropomyosin 2)
- MIB2 (MIB E3 ubiquitin protein ligase 2)
- C6orf141 (chromosome 6 open reading frame 141)
- NUP62 (nucleoporin 62)
- RBPJL (recombination signal binding protein for immunoglobulin kappa J region like)
- HLA-F (major histocompatibility complex, class I, F)
- YAE1 (YAE1 maturation factor of ABCE1)
- ITGAV (integrin subunit alpha V)
- MR1 (major histocompatibility complex, class I-related)
- PFDN4 (prefoldin subunit 4)
- YDJC (YdjC chitooligosaccharide deacetylase homolog)
- ZSCAN20 (zinc finger and SCAN domain containing 20)
- HMGCS1 (3-hydroxy-3-methylglutaryl-CoA synthase 1)
- JPT1 (Jupiter microtubule associated homolog 1)
- FTL (ferritin light chain)
- DOCK4 (dedicator of cytokinesis 4)
- HSPA8 (heat shock protein family A (Hsp70) member 8)
- KLK6 (kallikrein related peptidase 6)
- SYNPO (synaptopodin)
- SLC3A2 (solute carrier family 3 member 2)
- RPLP1 (ribosomal protein lateral stalk subunit P1)
- RASSF3 (Ras association domain family member 3)
- MYH3 (myosin heavy chain 3)
- BLOC1S2 (biogenesis of lysosomal organelles complex 1 subunit 2)
- ARHGEF35 (Rho guanine nucleotide exchange factor 35)
- ADGRE2 (adhesion G protein-coupled receptor E2)
- SLC37A1 (solute carrier family 37 member 1)
- CYP4V2 (cytochrome P450 family 4 subfamily V member 2)
- MRFAP1 (Morf4 family associated protein 1)
